BRD-K76147162
Homo sapiens, Harmonizome dataset LINCS L1000 CMAP Chemical Perturbation Consensus Signatures

Set type: small molecule perturbation
Association: gene-small molecule associations by differential expression of gene following small molecule perturbation
Measurement: gene expression by L1000 assay

Increased expression (212):
SPAG1, FARP2, MIA3, NOL4, KDM5C, WDR26, KCND2, TFRC, HACD2, ARHGAP33, STIMATE, SLC38A1, SEC24C, C2CD2L, PRR36, ADAP1, GARS1, ERGIC2, NAA50, CACNA1D, TAX1BP1, ZER1, GDF15, UBE2O, MC4R,
PASK, CHODL, SCAMP5, RBM38, KHSRP, CDC34, ZNF432, FLRT1, ZNF281, PTPRR, ZNF654, TSPYL2, ZSWIM8, NPTX2, LGR4, ZNF200, MRTFA, SLC6A2, CDH13, HOOK1, DGS2, UPK3B, SRSF11, VPS4B, HSP90B2P,
GPR17, ETS2, TRIM33, BRD1, NAPA, GAPDHS, LRRFIP1, ERBB3, RMND5A, SFT2D2, SNRK, MAB21L4, SQOR, INTS1, ATG9A, ACAP2, ITGB5, GCH1, SND1, RPP38, CCNE1, CHTOP, CSPP1, GRHL2, ASF1B,
LIMK2, BSN, TAF15, PLAG1, ZNF507, TAOK3, ATP2B2, WIPF2, LPIN2, RYR2, FEM1B, KLK8, ATP6AP2, NDUFA5, KLK10, MAP1S, ACRV1, PRND, MYD88, PHLDA2, LAT2, ASIC2, STK25, RUNX3, USP33,
BRD4, SMC1A, RUNDC3A, STXBP3, WRAP73, HECA, OSBPL8, SREBF2, AHI1, RNF6, CSGALNACT2, TCP11, TYW2, TRIM52, NRBF2, ZFAND6, HPCAL4, NKRF, ASRGL1, PMAIP1, CYRIA, NLRP2, ZCCHC2, MISP, DPP6,
CHCHD7, E2F1, HDLBP, GOLGA8H, MEF2D, YY1AP1, CRYBG2, RASAL1, DKFZP586I1420, SIN3B, EIF4A2, SUN1, C14orf132, KCTD13, OVGP1, CDIPT, NT5E, MIR22HG, KIAA0319, GLS2, TM9SF2, CADPS2, YTHDF2, CETN1, EP300,
SS18L1, DDX3X, UBN1, LRRN2, CAMK2G, ETF1, GPR137B, SERPINB7, GMNN, BICRA, PPP1R10, ENDOU, UBE3A, API5, E2F3, DCAF15, MBNL1, EGR3, MARF1, RCOR1, SGSM3, IGSF3, DUSP26, RPUSD2, PRKD1,
USP1, KCNB1, C6orf62, ALOX12, STRAP, CNOT6, KCNMB2, SLC38A2, DMPK, KLK11, SMC4, ZNF350, ULK1, EIF1AX, UBQLN3, SGMS1, PI4KA, SYNE2, WASL, PGRMC2, FBXW7, SF3A1, DDI2, ARID3A, YTHDF3,
RAB2A, GAD2, VCPKMT, ST6GALNAC5, MMUT, LTN1, N4BP1, TMEM168, SGCD, KMT2B, TNNI3, MAST2

Decreased expression (220):
DLGAP5, PDLIM1, STXBP2, NME4, CYTL1, PAAF1, ETV3, EMP3, CXCL14, ESPN, ASB13, ZFHX4, CYP27A1, ADAMTSL2, DCAKD, LDAF1, ZNF385D, SIX3, HHAT, FMO4, RABEPK, GSR, SIX1, FOXC2, FGF17,
THNSL2, ATRAID, SLC52A1, KCNJ12, CALML3, ALG8, PIGR, AFF3, HEY1, GPALPP1, CYBA, TNK1, ANGPTL7, ITGA2, COLGALT2, MDM4, CPA3, SEM1, C8orf33, RGS19, HBB, SOX9, CWF19L1, FCGRT, APAF1,
ACSS3, PUS7L, PTPRCAP, ARHGAP15, LSM12, PHAF1, MYL9, C5AR2, NTF3, NUBP1, TRIM13, PIH1D1, TM9SF4, MSMB, ARHGEF40, CHRNB1, TSKU, METTL8, NUDT3, AQP6, EFEMP2, SORD, COG7, SSTR5, DCAF10,
UBE2D4, USP49, DUSP3, NREP, NEUROG1, NAALADL1, KRT37, MGAT5, BCCIP, HACD1, CXCR4, PLIN2, JAM3, SACS, KANK3, BDH2, HDAC6, TBL1Y, VIM, SLC14A2, KRT6B, HTRA1, GRAP2, SPRY2, ANO10,
SUGCT, GATC, SHB, EMILIN2, H2BC14, NABP2, CCND2, C12orf43, UGP2, RARB, FMO3, MAP2K6, CDKN2AIP, HYDIN, SLC28A1, SLC25A15, ENDOD1, PHC3, OGFOD1, SCN5A, LRRC17, GUF1, PECR, CDIP1, CYP2F1,
PJA1, MFAP4, PCBP4, KRT5, SMAGP, MSANTD2, PNO1, OR7C1, FLT3LG, TLX1, C11orf16, RAB8A, MMS19, CORO2B, GATB, HP1BP3, OSGEPL1, PDK1, DECR2, AMELY, PPIB, TIMM50, DNMBP, QSER1, ARHGEF5,
MTNR1B, FABP3, DAB1, SLC27A2, ABCC6, MNAT1, RNASE6, PDE6B, ZNF91, DIMT1, RBMS3, CNTNAP2, DHRS12, ZKSCAN3, RBBP9, GLB1L, CEP295, PDE6G, SIRT5, TSR2, GEMIN7, TNIK, COPZ2, ENSA, SEPTIN4,
CSRP2, ANKRD40, OTUD7B, NOC3L, SMAD9, PIBF1, GMPR2, MRPL49, PRDX2, PRR4, ANKRD1, KLF2, ERCC8, MAGIX, FAM215A, FZD7, GRTP1, DDX31, ATF7, HK2, NTN3, FZD2, TP53TG1, CYP2R1, TPSAB1,
POMC, LMAN2L, KCTD14, WFDC8, FADD, HAAO, SLCO2A1, ARRB1, TRIOBP, ABHD14A, GCFC2, TRPC3, CD177, TCTN3, VSX1, EIF2S3, TPBG, TTPA, RPP30, RHOBTB1
